CPC018 A549 24H-d-64131-10.0
Homo sapiens, Enrichr library LINCS L1000 Chem Pert

Set type: genes differentially expressed after treatment with a drug or compound
Resource: https://clue.io/

Up-regulated or higher (69):
ATP6V0A1 TGFB2 ITGA4 PARD3 RARB ARHGAP19 AKR1B1 DLD AHCYL2 SH3BP5 MAP3K4 NR2F6 PDX1 HNRNPAB GFUS CHCHD7 MAPK1IP1L SEC13 XK PEBP1 MLEC PPBP PTPN21 BIRC7 PPP1R14B
NPHS1 COL4A1 DAPK1 EGF ASMTL-AS1 FGF5 BCKDHB BMP3 LYN ITGB3 FKBP1A PRPF18 OTUB1 NRF1 KCNJ3 DKK3 CCND1 UBQLN2 ARHGAP22 PNLIPRP2 IKBKE NOP14-AS1 CD44 BAHCC1 FAM149B1
NPC1 CCL18 ST3GAL6 TPI1 POU4F2 P4HA2 NALF1 HTR5A NRXN2 DUSP4 TMED5 ZNF512B ITGA7 FAM153A TAFAZZIN CHMP4A BAX CNMD PMPCA

Down-regulated or lower (107):
AAK1 ABCC3 ABHD2 ACOX1 ACTB AGGF1 AKAP13 AKTIP ALDH18A1 AMD1 AMDHD2 ANK1 ANKRD12 AOX1 APBB2 APEH APOOL APRT ARTN ASCL1 ATF4 ATP2A3 ATXN10 B3GALT1 BCAT1
BCORL1 BLK BMAL1 BMP8A BRCA2 BTNL2 C14orf93 CALM1 CASKIN2 CASP10 CCL18 CCL5 CCL8 CCNL2 CD58 CD81 CDK1 CDK13 CENPN CEP68 CES3 CHL1 CHST3 CLEC5A CLN3
CLPP CLU COPZ2 CORO1A CRB1 CSGALNACT2 CYP1A1 DCUN1D4 DEPDC1 DNTTIP2 DPM3 DUSP3 EIF4B ENSA EP300 ERG ERGIC3 ESR1 ETF1 FASTKD1 GAPDH GAR1 GNA11 GNG5 HNRNPH2
IGFBP1 KIF14 KLHDC2 LOC100287387 LOC100505960 LOXL1 LRRC41 LSR MAP2K4 MAT2A MELK MIA2 MYL9 NFIB NIPSNAP1 NR2C2 NR2E1 PGM1 PIN1 PLXNA1 PROS1 PYY RASA1 SPEN STX1A
TCF20 TM9SF3 TMEM267 USP14 USP6NL ZNF813 ZNF816
